Gene list: CRCGN010_HEPG2_24H:N06
Species: Homo sapiens
Database: Harmonizome dataset Carcinogenome Chemical Perturbation Carcinogenicity Signatures
Description: dimethylnitrosamine 1.24 um perturbation at 24 h in HEPG2 (Carcinogenome)
Set type: small molecule perturbation
Association: gene-small molecule perturbation associations by differential expression of gene following small molecule perturbation
Measurement: gene expression by L1000 assay

Increased expression (39):
E2F2 ABCC5 CXCL2 KDM5A DYNLT3 LPAR2 CHN1 ADGRE5 UBQLN2 CSK P4HTM DYRK3 STIMATE GSTZ1 SYNE2 NOTCH1 NR3C1 EVL MSRA CIAO3 C2CD2 ANO1 PPARG NOSIP RPS6KA1
VAV3 PRKCH MOK RPP38 CCNF PSMB8 GSK3B GNAI1 POLG2 EDN1 TATDN2 KCTD5 HEBP1 CYCS

Decreased expression (27):
- CCNB2 (cyclin B2)
- HERPUD1 (homocysteine inducible ER protein with ubiquitin like domain 1)
- ST6GALNAC2 (ST6 N-acetylgalactosaminide alpha-2,6-sialyltransferase 2)
- FBXL12 (F-box and leucine rich repeat protein 12)
- OXA1L (OXA1L mitochondrial inner membrane insertase)
- TRIB3 (tribbles pseudokinase 3)
- DNAJA3 (DnaJ heat shock protein family (Hsp40) member A3)
- DSG2 (desmoglein 2)
- IARS2 (isoleucyl-tRNA synthetase 2, mitochondrial)
- CASP7 (caspase 7)
- LDHD (lactate dehydrogenase D)
- HSD17B11 (hydroxysteroid 17-beta dehydrogenase 11)
- KDM3A (lysine demethylase 3A)
- RNF167 (ring finger protein 167)
- PRPF4 (pre-mRNA splicing tri-snRNP complex factor PRPF4)
- CDKN1B (cyclin dependent kinase inhibitor 1B)
- THAP11 (THAP domain containing 11)
- CCNB1 (cyclin B1)
- PKIG (cAMP-dependent protein kinase inhibitor gamma)
- WASHC4 (WASH complex subunit 4)
- STAT1 (signal transducer and activator of transcription 1)
- PLEKHJ1 (pleckstrin homology domain containing J1)
- DNTTIP2 (deoxynucleotidyltransferase terminal interacting protein 2)
- RFC2 (replication factor C subunit 2)
- PEG10 (paternally expressed 10)
- NRIP1 (nuclear receptor interacting protein 1)
- ATP6V1D (ATPase H+ transporting V1 subunit D)
